GSE184902 4 V 0 ADIPONECTIN MOUSE
Mus musculus, Enrichr library RummaGEO DrugPerturbations 2025

Study: GSE184902
Set type: genes differentially expressed after treatment with a drug or compound
Resource: https://rummageo.com/

Up-regulated or higher (933):
2900026A02Rik, Aars1, Abcc1, Abcc3, Ache, Acoxl, Acsf2, Acsl4, Actb, Actl6b, Acvr2b, Adam33, Adamts1, Adamts5, Adamtsl4, Adgre1, Adgrg6, Adgrl2, Adss1, Afg3l2, Agfg2, Agpat2, Agrn, Agt, Agtpbp1, Ahr,
Akap12, Akap5, Akr1b1, Aldh18a1, Aldh1l1, Aldh3b1, Alpk1, Amacr, Amot, Ang, Ankrd29, Ankrd6, Ano6, Antxr2, Anxa4, Anxa5, Aox1, Ap1s2, Apaf1, Apobec1, APOBEC3H, Apoe, Aqp2, Aqp4, Arfgef3,
Arhgef10, Arhgef19, Arhgef28, Arhgef4, Arhgef40, Arl6, Armcx1, Arpc1b, Arpin, Arvcf, Asap3, Asf1b, Asns, Aspg, Asph, Ass1, Atf3, Atf7, Atg9b, Atp13a3, Atp1a1, Atp2b1, Atp9a, Axl, B2m,
B3galt1, Bag3, Baiap2l1, Bcl3, Bcl6, Begain, Bend4, Bhlhe40, Bik, Bin2, Birc2, Bmp1, Bpgm, Bpifb6, Bst2, Btc, Btk, C1qa, C1qb, C1qc, C1qtnf12, C3ar1, Ca5b, Ca8, Calca,
Camk2g, Capn2, Capns1, Caprin2, Carhsp1, Cars1, Casp8, Ccdc134, Ccdc190, Ccdc194, Cckbr, Ccm2, Ccn1, Ccno, Cd151, Cd180, Cd1d1, Cd274, Cd33, Cd37, Cd38, Cd44, Cd47, Cd48, Cd52,
Cd53, Cd63, Cd68, Cd9, Cdh13, Cdh2, Cdk17, Cdkl5, Cebpa, Cebpb, Cebpd, Cela1, Cerkl, Cfap126, Cfap410, Cfap99, Cfi, Chdh, Chi3l1, Chl1, Chrd, Chrdl1, Chrnb4, Chst2, Cited1,
Clca1, Clec7a, Clic1, Clrn1, Clu, Cnn3, Cnnm4, Cnppd1, Cntf, Cntnap1, Col16a1, Col25a1, Col4a1, Commd7, Copb2, Copg1, Coq4, Cp, Cracd, Crb3, Creb3l2, Creb5, Crip2, Crlf2, Cryab,
Crybg3, Crym, Csf1, Csf1r, Csf3r, Csmd2, Cst7, Ctnnal1, Ctsc, Ctsd, Ctss, Cttn, Cttnbp2nl, Cul7, Cux1, Cx3cr1, Cxcl16, Cyb5b, Cyba, Cyfip1, Ahrr, Cyp51, Dag1, Dbi, Dclk3,
Dcps, Dcun1d4, Ddr1, Dennd3, Dgkd, Dgkq, Dhrs1, Dkk3, Dkk4, Dll1, Dlx3, Dna2, Dnaaf4, Dnmt3b, Dnttip2, Dock1, Dock2, Dock6, Dock7, Dok7, Dop1b, Dpp3, Dpy19l3, Dtx3l, Dusp2,
Dusp6, E2f6, Edn2, Efemp1, Efemp2, Egfr, Egr2, Eif4e3, Eme2, Emp3, Entpd2, Epha2, Ephx1, Erap1, Erlin2, Ets2, Etv1, Etv6, Extl2, Ezr, F2rl1, F9, Fads1, Fads2, Fam167a,
Fam43a, Fam78b, Farp1, Fas, Fat1, Fblim1, Fbxo24, Fbxo9, Fbxw8, Fcamr, Fcer1g, FCGR1A, Fcgrt, Fcrl2, Fgd2, Fgf2, Fgr, Fhad1, Flna, Flnc, Flot1, Flot2, Fn1, Fnbp1l, Fosb,
Fosl1, Foxp1, Frmd8, Fuca1, Fuca2, Fut1, Fxyd1, Fxyd5, Fyb1, Gadd45b, Galk2, Galns, Galnt13, Galnt6, Gars1, Gas2l1, Gclm, Gdf10, Gfap, Gldc, Glipr2, Glo1, Gltp, Gm2a, Gmip,
Gna14, Gnb2, Gnb3, Gng12, Gpc3, Gpd1l, Gpr143, Gpr146, Gpr157, Gpr162, Greb1, Grem2, Gria1, Grm6, Grn, Gsap, Gtf2a1, Gusb, Gys1, H6pd, Havcr2, Hck, Hdac7, Hectd2, Helb,
Herc6, Hexa, Hexb, Hey2, Hip1r, Hk1, Hk3, Hkdc1, Hltf, Hmgb1, Hmox1, Hpgds, Hsd17b10, Hsd17b2, Hsd3b7, Hspb6, Hspg2, Htr3a, Htra1, Htra3, Icam1, Ice1, Icosl, Idh1, Idua,
IFI27L2, Ifi35, Ifih1, Ifnar2, Ift57, Igf2bp1, Igsf10, Igsf11, Ikbip, Ikzf4, Il10rb, Il13ra2, Il17ra, Il1r1, Il6st, Ildr2, Impg2, Inf2, Ing2, Inpp5d, Inpp5f, Insig1, Insl3, Ipo4, Ipo5,
Irak1, Irak3, Irf1, Irf5, Irf8, Irf9, Isg15, Itga2, Itga4, Itga6, Itgam, Itgav, Itgax, Itgb2, Itgb5, Itgb8, Izumo4, Jak3, Jam3, Junb, Kazn, Kcng4, Elk3, Kcnq4, Kcnt1,
Kctd12, Kdelr2, Kdf1, Kdr, KIAA2012, Kif14, Kirrel3, Klf7, Klhl2, Klhl29, Klhl8, Kremen1, Lactb2, Lad1, Lag3, Lama5, Lamc1, Lamtor5, Laptm5, Lcat, Lcn2, Ldlr, Lfng, Lgals3bp, Lgals9,
Lgi4, Lif, Limch1, Limd1, Lin7a, Lin7b, Litaf, Lman1, Lmntd2, Lmo1, Lonrf1, Loxl4, Lpin3, Lrfn2, Lrg1, Lrig1, Lrrc18, Lrrc2, Lrrc66, Lrrfip1, Lsr, Lss, Lst1, Ltbp3, Ltbr,
Ly6h, Ly86, Ly9, Lyn, Mafk, Magi3, Mamdc2, Man2a1, Man2b1, Man2b2, Map3k1, Map3k5, Map3k8, Map4k4, Gckr, Mapk11, Mapre1, Mark1, Marveld3, Mcam, Mcl1, Meltf, Mest, Mical1, Micall2,
Mideas, Mindy2, Mip, Mknk1, Mkrn2os, Mlc1, Mlf1, Mlxipl, Mob3c, Mocs1, Mon1b, Mrps25, Mrps27, Msmo1, Msn, Mthfd1, Mthfd1l, Mthfd2, Mtmr11, Mtnr1b, Mvp, Myb, Myd88, Mydgf, Myh9,
Myo10, Myo1e, Myo1c, Nmi, Myo1d, Myo1f, Myo1g, Myo5b, Myof, Naa35, Nacc2, Naprt, Nav1, Nav2, Ncald, Ncf1, Nckap1l, Ndnf, Nectin3, Neurl1a, Nfatc1, Nfib, Nfix, Nfkb2, Nfkbiz, Nhsl2, Nin,
Nkx1-1, Nlrc5, Nmnat3, Notch1, Nphp3, Cnp, Nr1h4, Nrbp2, Nrm, Nrp1, Nsun7, Ntn4, Nub1, Nudt6, Nupr1, Ociad2, Olfm2, Olfml3, Oplah, Osbpl6, Osmr, Oxct1, P2rx7, P2ry12, P2ry6,
P3h3, Padi2, Paip2b, Palld, Parp12, Parp14, Parp3, Parp9, Pbxip1, Pcdhb14, Pcdhb15, Pcolce, Pcsk2, Pcsk6, Pde3b, Pdgfra, Pdlim3, Pdlim4, Pdpn, Pfkfb3, Pgap3, Pgghg, Phldb1, Phlpp2, Pik3ap1,
Pkig, Pkp2, Plat, Plcb3, Plcb4, Plce1, Pld4, Plekha4, Plekhd1, Plekhg2, Plekhg5, Plin2, Plk2, Plp2, Plpp1, Plpp3, Plppr3, Pls1, Plscr2, Plvap, Plxdc2, Plxna2, Plxna3, Plxnd1, Pmvk,
Pola2, Pold4, Polr3k, Ppib, Ppm1e, Ppm1h, Ppm1m, Ppp1r10, Prag1, Prdx5, Prelp, Prex1, Prkcb, Pkd1, Prkg1, Prkx, Pros1, Prph, Prr15, Prr5l, Prss23, Prtg, Psd2, Psmb10, Psmb8,
Psmb9, Psme1, Ptafr, Ptgfr, Ptgs1, Pth1r, Ptp4a3, Ptpn13, Ptpn2, Ptpn6, Ptprc, Ptprj, Ptprn, Pxdn, Pxylp1, Pygm, Qki, Qsox1, R3hcc1l, Rab12, Rab27a, Rab31, Rab32, Rab7b, Rabggta,
Racgap1, Raf1, Rarb, Rasal3, Rassf2, Rbm17, Rbp1, Rbp3, Rela, Relb, Rfx2, Rgma, Rgs10, Rgs11, Rgs12, Rhbdf1, Rhoc, Rhoj, Rigi, Rassf4, Ripk1, Rnase4, Rnf112, Rnf135, Rnf144b,
Rnf180, Rnf19b, Rnf213, Robo1, Rock2, Rpap2, Rps6ka1, Rps6ka2, Rptor, Rras, Rsad2, Rsu1, Rtkn2, Rtp4, Runx1, Rwdd4a, S100a1, S100a10, S100a13, S100a16, S100a4, S100a6, Samd1, Samd4, Sardh,
Sash1, Sbno2, Scara3, Sccpdh, Scn7a, Scn8a, Scnn1a, Scpep1, Scube1, Sdcbp, Sec16b, Sec22c, Sec24d, Sec61a1, Sel1l, Selenon, Selenop, Selplg, Sema5a, Sla, Serping1, Sertad1, Setdb2, Sgcb, Sgpl1,
Sgsh, Sh3d19, Shbg, Shisa5, Siah3, Skap2, Skic2, Slc11a1, Slc12a4, Slc14a1, Slc15a3, Slc1a1, Slc1a4, Slc25a37, Slc25a45, Slc27a4, Slc29a3, Slc2a12, Slc2a13, Slc40a1, Slc41a1, Slc41a2, Slc43a3, Slc4a3, Slc4a5,
Slc50a1, Slc6a2, Slc7a4, Slc7a8, Slco2b1, Slit3, Sltm, Smim3, Smim36, Sncb, Sntb1, Snx19, Socs3, Sorbs2, Sorcs2, Sorl1, Sox6, Spag17, Spata13, Spata6, Spidr, Spon1, Spry1, Spsb1, Spsb2,
Sptan1, Spx, Sqle, Srebf2, Sri, Srpk3, Srpra, Ssh3, St3gal3, St3gal4, St6galnac5, Stard4, Stat1, Stat2, Stat3, Stat5a, Steap4, Sting1, Sulf1, Sulf2, Syde1, Syngr3, Synpo, Synpr, Syt12,
Syt2, Tagln2, Tap1, Tap2, Tapbp, Tapbpl, Tax1bp3, Tbc1d10a, Tbc1d22a, Tbrg1, Tcaf2, Tceanc2, Tcta, Tead3, Tenm3, Tent5c, Tex15, Tex26, Tgfb1i1, Tgfbr2, Tgm2, Thg1l, Timeless, Timp1, Timp2,
Tirap, Tll1, Tlr1, Tlr2, Tlr3, Tlr4, Tlr7, Tmc6, Tmem119, Tmem132b, Tmem150c, Tmem165, Tmem176a, Tmem176b, Tmem252, Tmem26, Tmem268, Tmem63a, Tmem64, Tmem71, Tmem98, Tmod1, Tmtc2, Tnf, Tnfrsf1a,
Tnfrsf1b, Tnfrsf21, Tnfrsf8, Tnfsf9, Tnip2, Tnnt1, Tnnt2, Tns2, Togaram2, Tor4a, Lcp1, Tpcn2, Tpi1, Tpm4, Tram1, Trem2, Trh, Trim21, Trim56, Trim68, Trim72, Triml1, Trpm1, Trpm2, Tsc22d4,
Tspo, Tst, Ttc28, Ttc39a, Ttll10, Ttyh1, Ttyh2, Tubb4b, Tubb6, Tulp3, Twf1, Tyk2, Tyrobp, Uap1l1, Uba7, Ube2l6, Ubxn7, Ufsp1, Unc5c, Unc93b1, Usp18, Usp42, Utrn, Vamp5, Vat1l,
Vav1, Vcam1, Vcl, Vim, Vit, Vps13c, Vps37a, Vsig10l, Vsir, Vwf, Wdfy4, Wfs1, Wipi1, Wwtr1, Xaf1, Xxylt1, Yap1, Yars1, Zbtb42, Zbtb7c, Zc3h12c, Zc3hav1, Zcchc24, Zdhhc18, Zeb2,
Zfp217, Zfp365, Zfp36l1, Zfp704, Zfyve28

Down-regulated or lower (1190):
Spen, Cc2d2a, Mapk9, Dnaja4, Cdc42ep3, Stk39, Zbtb6, Dcun1d3, Grtp1, Lpgat1, Nhlrc2, Tbc1d24, Wipi2, Thoc5, Cxcl12, Saxo6, Fhip1a, Nop56, Zeb1, Mfn1, Mbd4, Inpp1, Cdh16, Col22a1, Vps29,
Mpp4, Aipl1, Zfp691, Polg2, Pm20d1, Arih1, Mturn, Ypel2, ZNF280B, Rbm12b1, Exd2, Trmt5, Hmgn2, Ilf2, Usp6nl, Abca4, Sgk1, Fam3c, Ilkap, Sh3glb1, Inpp5k, Ric1, Tgm7, Unc13b, Arhgef10l,
Ctr9, Ptpn21, Cds1, Slfn14, Slc17a9, Mok, Uqcc3, Vezf1, Sp1, Traf3ip3, Spry2, Zfp14, Gucd1, Gramd1b, Dync2i1, Cnbd2, Thada, Rmnd1, Mycbp, Galnt10, Pfkfb2, Nmb, Cstpp1, Ppih, Zbtb10,
Gpbp1l1, ZNF646, Pomt2, Hnrnpa2b1, Las1l, Lrp4, Rreb1, Grk1, Tnpo2, Icmt, Cacna1s, Rpp40, Elovl2, Ccdc150, Hcls1, Desi2, Unc45a, Pde6b, Gngt1, Ndufs3, Sh3bgrl2, Map4k3, Ss18l2, Col4a3, Son,
Acad8, Cdk5rap2, Qars1, Ccdc38, Aggf1, Ssh1, Ppm1n, Araf, Spop, Timm44, Fsbp, Mrpl14, Lsm14b, Rdh12, Camkk2, Anapc16, Prkab1, Ptgr3, Rabgap1l, Pias3, Sfxn5, Rpusd3, Gjd2, Ctxn1, Meig1,
Srsf7, Sugp2, Srsf1, Dgke, Tmem63b, Ralgps2, 4833439L19Rik, Luc7l3, Atp6v0b, Hsp90b1, Mrpl49, Katnip, Ptpn18, Kif3b, Fam161a, Lyar, Sdccag8, Cep63, Ube2b, Fancg, Zcchc3, Ptpn7, Hemk1, Zfp784, Ndc1,
Ro60, Gpc2, Commd1, Itprid2, Gabrq, Tob2, Wnt9b, Nat9, Laptm4b, Usp21, Pkm, Gpatch2l, Dennd10, Thap12, Ndrg3, Scamp5, Atg4b, Gucy2f, Hsp90aa1, Palb2, Kifc3, Srpk2, Tincr, Apeh, Atp2c1,
Gnrh1, B4galt2, Ddx23, Pitpnm1, Ndufb8, Hook1, Tab3, Nae1, Susd3, Epb41l2, Rfc4, Rbbp5, Cep57, Frmpd1, Ccser1, Tmem229b, Zscan22, Sys1, Fancc, Fnip2, Glp2r, Trip10, Luc7l, Cep120, Tdrkh,
Tmed1, Ddhd1, Spmip8, Vopp1, Ubr2, Jrkl, Stag3, Ivns1abp, Irf3, Shisa4, Rcvrn, Ap2a2, Slc17a7, Purg, Fam53b, Lnx2, Snrnp35, Prdm9, Prcd, Aqp1, Krt25, Cers4, Pofut1, Ubxn11, Pou6f1,
Ptges2, Arih2, Cep43, Dgat1, Ccnt1, SLX1A, Slc12a6, Sp4, Tex30, Zmynd8, Ift122, L3hypdh, Dleu7, Amer1, Rho, Smim24, Sik2, Slc29a2, Sgf29, Larp4, Bmi1, Plekhm3, Dhrs3, Uros, Bcl2l13,
Psmc6, Guca1a, Ptprcap, Psmg2, Rnf24, Rab5if, Drc10, Taok3, Kdm3b, Ccnl2, Cstf2t, Gpatch8, Lrit1, Kcnb1, Mtfr1, Mreg, Timm17a, Sema4c, Slc46a1, Ush2a, Ntm, Tnfsf13, Atpsckmt, Dpy30, Mep1b,
Ormdl3, Cfap70, Slc9a5, Scamp2, Ankrd33, Ca4, Chchd3, Map10, Uckl1, Prom1, Umad1, Fam89a, Rnaseh2b, Ccdc187, Gas7, Ptpru, Wdr89, Crtc3, Ccdc51, Crh, Cyb561a3, Ptgis, Klhl3, Unk, Chrna5,
Haus1, Cebpzos, Jmjd6, Cmtm4, Crx, Dnajc28, Stk38, Slc38a3, Pcmtd2, Myh11, Haus3, Cdc7, Coa7, Mllt3, Atg12, Hspa1a, Lrit2, Ccdc28b, Hirip3, Armc1, Sntg2, Hspa4l, Rmdn3, Cyb5r1, Tmem177,
Tarbp1, Rhot2, Ppil4, Nfatc2ip, Gmcl1, ZNF7, Rdh8, Clk1, Glb1l2, Gnb1, Ankrd44, Kcnj14, Prr14, Ivd, Pus3, Nrip1, Utp3, ZNF444, Elovl4, Milr1, Gkap1, Plekhg4, Abhd8, Atp6v0e2, Nucb2,
Tpd52, Cul5, Tmem108, Kpna2, Drc4, Prss56, Tceanc, Mas1, Ddx17, Mrpl32, Cep250, Hnrnpm, Gpr135, Myo15a, Abhd3, Cfap96, Cacnb2, Bbs7, Prpf4, Prickle1, Cdc37l1, Zfp696, Hsf2, Bbs9, Rom1,
Pla2g3, Dscaml1, Cadm1, Ptp4a2, Pla2r1, Prmt7, Tspan5, Wdr59, Lypla1, Zcchc7, B4galt1, Mta2, Gtf3c2, Spata1, Eml5, Zfp281, Sh2d1a, Glb1l3, Clasp1, Ncapd3, Nup88, Wbp1l, Jag1, Poc5, Top2b,
Gfpt1, Pou2f1, Tma7, Ramp3, Sebox, Tsga10, Hhla1, Slc6a6, Arl3, Tctn1, CKMT1B, Rbm25, Rhot1, Plagl2, Sdhaf4, Ankrd53, Rbm12, Zscan26, Elk4, Ist1, Pde8b, Epb41l5, Bbs5, Glcci1, Nfatc3,
Hnrnpf, Bin1, Ndufb11, Arhgap10, Ddi2, Sh3gl2, Plcd3, Cacna1f, Cep164, Cep57l1, Faxc, Dock8, Krtdap, Dctn6, Dlg1, Otud4, Pip4k2c, Wdcp, Hmbox1, Msh2, Kank1, Dusp14, Ndufs2, Umodl1, Hnrnpu,
Slc16a1, Zc2hc1c, Arg2, Lima1, Slc26a2, Serf2, Cert1, Gadd45a, Zdhhc7, Mpp7, Cplx4, Gpn3, Pcbp2, Mapre3, Gzmm, Zdhhc5, Ptbp2, Iqck, Slc25a22, Adcy6, Enox1, Prss54, Tmem38a, Hdac9, Rps27a,
Rapgef5, Scarb1, Sec14l2, Ccdc127, Cabp2, Ccdc24, Plch2, Rffl, Stab2, Impdh1, Ttc8, Nr2e3, Cfap206, Klhl12, Smim40, Proser2, Ybx1, Ccdc166, Tlcd5, Acadvl, Mier2, Wfdc3, Coxfa4, Oard1, Zfand5,
Cpm, H1f2, Stard7, Brwd3, Acsl6, Dolk, Ccnj, Usp3, Eps8, Galnt4, Tmem150b, Hapln3, Tmem201, Nedd4l, Fndc1, Wdr47, Trim36, Prph2, Eml4, Dkk1, Mtfp1, Cd300a, SIAH1, Pitpnm3, Spmip9,
Skida1, Urod, Mef2c, Pde6a, Scrn2, Fhod1, Kmt2c, Mns1, Wdr31, Lekr1, Rsbn1l, Flvcr1, Aff1, Atad2b, Zbtb5, Pcbp4, Fscn2, Nhp2, Zbed4, Oaz1, Aspm, Ttc39c, Dcbld1, Atf2, Rpgrip1,
Wbp4, Dnah9, Angpt2, Prpf31, Khnyn, Kras, Mtmr1, Tdrd7, Mms19, Hilpda, Katnal2, Shisal2b, Ska2, Crb2, Ezh1, Cyth2, Slc4a7, Rad51c, Knstrn, Naaa, Txnl4a, Hpdl, Trpc1, Nufip2, Adgrf5,
Dnajb6, Spc25, Agpat3, Sntb2, Pbx1, Ebpl, Rabgef1, C1ql4, Lamtor3, Prdm1, Nipbl, Rad54b, Ccna2, Zfp329, Vldlr, KIAA1614, Hnrnpl, Mrpl55, Tob1, Mex3b, Lyset, Rp1l1, Klhdc10, Ddrgk1, Fbxl20,
Nol11, Srsf6, Cdr2, Bzw2, Frmpd2, Unc119, Tcp11, Tmem35a, Cntln, Ufsp2, Rassf8, Slco4a1, Pcdhgb1, Rab28, Appl2, Slc25a28, Cd207, Med6, Csnk1g1, ZNF597, Nanos1, Tnfaip3, Ppa1, Map3k3, Reep6,
Dpf3, Bbs2, Ccdc14, Usp12, Hpf1, Cdkl3, Plk5, Cacna2d4, Insm1, Nat10, Grk4, Sirt4, Tbc1d8, Ntng2, Myrip, Pcsk4, Rufy3, Fyco1, Tub, Pmm1, Pik3r1, Dnaaf9, Lpin1, Psmd9, Fam53c, Rsrp1,
Stk25, Pank4, Taf4, Slc25a25, Plekhg3, Rnf150, Kif21b, Mc1r, Sephs2, Osgep, Ing4, Cnga1, Ankdd1b, Zc3h11a, Tigar, Ybx2, Sap30l, Pigc, Arhgap19, Map7, Lbhd1, Wdr27, Ammecr1, Tpgs2, Zan,
Mif4gd, Sla2, Bhlhe41, Brca1, Gramd2a, Rnf183, Atp11b, Farsa, Rabl3, Srek1, Msantd7, Lcmt2, Cish, Btbd7, Chd1, Tox4, Fam120a, Gpsm2, Grm8, Brd3, Rnf123, Homer3, Klhl41, ZNF660, Arl4d,
Lsm2, Abcg4, Xiap, Fzd4, Mettl3, Slc25a10, Map2k7, Cirbp, Cited2, Alg13, Sema3f, Tardbp, Zfc3h1, Crlf3, Esrrb, Gxylt1, Wdr17, Lmod1, Pyurf, Ofd1, P2rx3, Nlrx1, Mamld1, Pskh1, Xrcc6,
Fam193b, Hnrnpab, Plekha8, Bcl2, Hsdl1, Pde6d, Lrrc27, Nol4l, Tmem170b, Srsf5, Nkd1, Ccn4, Rangrf, C2cd2l, Rab43, Prss38, Ano2, Gnat1, Tulp1, Man2a2, Peli3, Max, Ap3s1, L1td1, Fam178b,
Pdia5, Cenpa, Zfp322a, Actl6a, Pou5f1, Zfp207, Snrk, Nrl, Col20a1, Tnfsf12, Ppargc1b, Whrn, C2cd5, Fem1a, Trmt10a, Dalrd3, Ppm1d, Usp54, Capstert, Zbed3, Zfp740, Rabif, Ccdc126, Cimap3, Cfap53,
Gart, Ankrd66, Tube1, Camk1g, Immt, Pabpc1l2b, Thsd7b, Stk35, Dnajc4, Ino80d, Pnpla3, Wdtc1, Ide, Ark2n, Adamts16, Nemp1, Sp3, Samd8, Mars2, Mecp2, Slc44a1, Pcf11, Tmem138, Ccdc89, Mfap3,
Mfsd2b, Rbm6, Ppp1r12b, Cfap157, Fhod3, Slc25a5, Rbm7, Cct5, Gla, Mplkip, Fsd1l, Syne3, Zzz3, Mpi, Slc25a42, Mrpl15, Rp1, Strbp, Mtdh, Mbnl1, Stam2, Scn4a, Zfp536, Slc24a1, Samd11,
Ddx6, Esrrg, Tet3, Phax, Pde8a, Pacsin2, Msi1, Cpe, Arl13b, Fam149a, Kdm4c, Tra2a, Me2, Top1mt, Lrrn4cl, Rcan1, Prr11, Agtrap, Slc9a7, Zfp654, Slc25a33, Llgl2, Pars2, Zfp326, Guca1b,
Lmln, Pkd1l3, Acbd5, Med13l, Mef2b, Braf, Rnf181, Lrpprc, Ctc1, Akap1, Dnmbp, Lztfl1, Nnat, Got1l1, Dusp11, Plekhf2, Gtf2h1, Ybx3, Pde6g, Lpcat1, Pkmyt1, Fbxl5, Rsrc2, Tial1, Upf3b,
Slc17a3, Trafd1, Aldh9a1, Phf20, Optn, Lrtm3, Cdk19, Stk11ip, Slco1c1, Myef2, Ppara, Adnp2, Fance, Hadhb, Dcun1d2, Lysmd3, Tada2a, Slc25a35, Mast2, Lyrm9, Igsf9, Enkd1, Zfp770, Dvl2, Nfya,
Slc16a6, Apc, Gtpbp2, Cnot6, Bloc1s4, Fam227a, Zbtb26, Supt16, Fam149b, Fem1c, Ppp3cc, Azin2, Brcc3, Tug1, Jagn1, Mtres1, ZNF566, Slc25a27, Ucma, Rnaseh2c, Diaph3, Mims1, Sirt2, Atrip, Tet2,
Ipo8, Entpd5, Stk31, Med4, Tln2, Btbd19, Tmem87b, Myh7b, Meak7, Epb41, Hes5, Ncbp2, Elfn1, Itga11, Mob1b, Gtf2e1, Asrgl1, Cinp, Arhgap24, Erc2, Zbtb44, Plcxd2, Get4, Chtop, Hnrnpa1,
Mylk, Ahsa1, Npepps, Prkcz, Slc31a2, Mylip, Nemf, Akna, Camta2, Ccdc117, Ndufaf2, Nxnl2, Mpped2, Dennd1a, Astl, Cfap20, Hsbp1l1, ZNF454, Maneal, Osbpl5, Lpin2, Wdr93, Smim44, Usp47, Snx21,
Smpd2, Hacd3, Edn3, Cngb1, Ctbs, Mybl2, Trappc9, Kmt5c, Msl2, Senp2, Rgs9bp, Kirrel1, Mcm10, Camsap1, Ccdc107, Serpini1, Drd4, Med31, Zfp146, Cerk, Alpl, H2ac25, Ubxn10, Usp49, Kmt2d,
Osbpl8, Ppef2, Hspa14, Ier3, Ext1, Adra2a, Vbp1, Sarm1, Abcg1, Odad4, Ranbp6, Smim31, Slc1a7, Nlk, Abhd14a, Suv39h2, Dlg4, Gpr108, Psd, Ccdc63, Frmd4b, Ythdc1, Adipor1, Tmem259, Ccndbp1,
Serinc4, Rtbdn, Mecr, Scrn3, Zbtb34, Ctsf, Arhgef33, Tbc1d32, Rxra, Hdc, Rims2, Napsa, Xrra1, Ccpg1, Fryl, Mcm8, Atp11a, Kremen2, Ormdl1, Hook3, Kcnv2, Usp33, Zfp787, Eml3, Mgat1,
Hnrnpr, Tmem107, Ipmk, Ift81, Dync1li2, Edem2, Tmem214, Fabp12, Nxnl1, N4bp2, Cul4a, Lclat1, Ccn6, Cep85, Smc4, Serinc5, Dnai3, Mog, Borcs8, Zbtb11, Tapt1, Ints13, Cdnf, Fam107b, Rpl9,
Sv2b, Fgfbp3, Amz2, Ndufa10, Gpr152, Tmprss5, Hexd, Csmd1, Lmbr1l, Tas1r1, Rasl11a, Cfap184, Tmem218, Crk, Ktn1, Slc25a19, Ccnl1, Pdc, Atp8a2, Sema7a, Usp53, Scube3, Pla2g7, Kdsr, Ttll3,
Purb, Pias1, Fbxl12, Gatb, Pigm, Macir, Jam2, Dixdc1, Ddx5, Spg7, Fubp1, Spast, Cfap54, St3gal1, Ppargc1a, Nlrc4, Rhpn1, Nxf1, Gpsm1, Fxyd6, Rbm20, Aagab, Dusp7, Pak1ip1, Prpf39,
Gnb5, Stk17b, Tlcd3b, Faap100, Cep19, Hsf2bp, Abhd17b, Pou2af2, Saxo2, Dnai4, Pdzd2, Btg4, Ift38, Vps37c, Tnrc6b, Slc20a1, Styx, Hypk, Rgs9, Snta1, Cdk5r2, Klhl18, Rhbdl3, Stx3, Dcaf10,
Sgtb, Ccdc180, Pan3, Rmnd5a, Rdm1, Lmnb1, Alms1, Zswim5, H2ac1, Rnf8, Rspo2, Dpm1, Svil, Sfxn2, Gnaz, Spring1, Lca5, Phyhd1, H1f4, Plpp2, Cpt1a, Gdpgp1, Herc3, Yod1, Hnrnph3,
Dpcd, Vtn, Dyrk2, Tbcc, Wdr90, Lrrk1, Grina, Nim1k, Pex5l, Arrb2, Nt5e, Rrp1b, Zfp36l2, Pik3ca
